# Perturb_7722_KD_YTHDF2_SRP394934

Organism: Homo sapiens
Source: Harmonizome dataset PerturbAtlas Signatures of Differentially Expressed Genes for Gene Perturbations
Set type: gene perturbation
Association: gene-gene perturbation associations by differential expression of gene A following perturbation of gene B
Measurement: gene expression by RNA-seq

KD perturbation targeting YTHDF2 in HeLa cell line (Study accession: SRP394934) (PerturbAtlas)

Increased expression (8):
- BEST1 (bestrophin 1)
- MRNIP (MRN complex interacting protein)
- SARM1 (sterile alpha and TIR motif containing 1)
- EMG1 (EMG1 N1-specific pseudouridine methyltransferase)
- LRRC75A (leucine rich repeat containing 75A)
- DNASE1 (deoxyribonuclease 1)
- SNAP47 (synaptosome associated protein 47)
- RSPH9 (radial spoke head component 9)

Decreased expression (9):
JRK, RPS28, MAP3K15, YIF1B, EEF2, JMJD8, ENOSF1, CISD3, ABI2
